Gene set: CRCGN011_HEPG2_24H:L05
Species: Homo sapiens
Database: Harmonizome dataset Carcinogenome Chemical Perturbation Carcinogenicity Signatures
Description: hc yellow 4 2.5 um perturbation at 24 h in HEPG2 (Carcinogenome)
Set type: small molecule perturbation
Association: gene-small molecule perturbation associations by differential expression of gene following small molecule perturbation
Measurement: gene expression by L1000 assay

Increased expression (33):
E2F2, ST3GAL5, CXCL2, PPARG, P4HTM, NUDT9, EAPP, BACE2, MYLK, MOK, PRKCH, KCNK1, CEBPD, PEX11A, CYCS, GPATCH8, NFATC4, SRC, TIAM1, SOCS2, CCNF, SSBP2, SPTAN1, MAPKAPK5, CHN1,
JADE2, FASTKD5, GJA1, COL11A1, TRAM2, ZNRF2, BAX, EMP2

Decreased expression (16):
- PCNA (proliferating cell nuclear antigen)
- AURKB (aurora kinase B)
- VAT1 (vesicle amine transport 1)
- NT5DC2 (5'-nucleotidase domain containing 2)
- IARS2 (isoleucyl-tRNA synthetase 2, mitochondrial)
- TARBP1 (tRNA guanosine 2 -O-methyltransferase TARBP1)
- GNAS (GNAS complex locus)
- LYPLA1 (lysophospholipase 1)
- HEATR1 (HEAT repeat containing 1)
- TBC1D31 (TBC1 domain family member 31)
- GDF15 (growth differentiation factor 15)
- PRPF4 (pre-mRNA splicing tri-snRNP complex factor PRPF4)
- ITGB1BP1 (integrin subunit beta 1 binding protein 1)
- EIF5 (eukaryotic translation initiation factor 5)
- C5 (complement C5)
- GINS1 (GINS complex subunit 1)
